Organism: Homo sapiens
Source: Enrichr library Sciplex Drug Perturbation Signatures 2025
Set type: genes differentially expressed after treatment with a drug or compound
Resource: https://jaspar.elixir.no/

Up-regulated or higher (500):
AARS1, AATF, ABCC1, ABTB2, ACLY, ACOD1, ACOT9, ACOX1, ACTN4, ADAM15, ADAM17, ADAR, ADGRA3, ADIPOR2, AFF1, AGAP1, AGFG1, AGK, AGO2, AGR2, AHNAK, AKIRIN1, ALDH3A1, ALPK1, ALS2,
ANKFY1, ANKRD17, ANXA2, ANXA5, AOPEP, APPBP2, AQR, ARHGAP11B, ARHGAP24, ARHGDIA, ARID1A, ARID3A, ASCC3, ATF6B, ATG10, ATP7A, ATXN2, AURKA, B4GALT5, BASP1, BAZ1A, BBX, BLM, BMPR2, BRCA1,
BRCA2, BSG, C1GALT1, CACNA2D1, CALM1, CALR, CAPRIN1, CAPZB, CCND3, CCNJL, CCT2, CCT7, CD151, CD81, CDK6, CENPA, CEP192, CERS6, CFAP44, CHD1L, CHEK1, CHORDC1, CKAP4, CLPTM1, CLSTN3,
CLTB, CLU, CLYBL, CMIP, CMTM6, CMTM8, CNOT10, COASY, COPB1, COPS2, CPEB3, CPNE1, CPNE4, CRY1, CSNK2A2, CST3, CTBP2, CTSB, CUEDC1, CXADR, CYB5B, CYP4F3, CYRIB, DCBLD2, DCTN4,
DDX56, DIAPH1, DIAPH2, DIAPH3, DKK1, DMPK, DMXL2, DNAH14, DNAJA1, DNAJC10, DNAJC3, DNMT1, DNPEP, DOCK10, DOCK7, DPP8, DSCAM, DSG2, DYNC1H1, ECT2, EDEM3, EEPD1, EIF3K, ELMO1, EMC10,
EMSY, ENO1, EPC1, ERP44, ETV4, ETV6, EVI5, EXO1, EYA3, F2R, FADS2, FAM120A, FAM135A, FANCD2, FANCI, FAT1, FBXO16, FGFR1, FKBP10, FLNA, FOSL1, FOXJ3, FOXK1, FOXM1, FOXRED2,
FTH1, FTL, FUCA2, GABPB1, GALNT1, GALNT15, GALNT6, GANAB, GAPDH, GART, GCLC, GGNBP2, GIPC1, GLIS3, GLMN, GLYR1, GMPS, GNB1, GPAT3, GPC6, GPRC5A, GPS1, GRAMD1A, GSE1, GTF2E2,
H4C3, HACD3, HCFC1, HEATR1, HEATR5A, HECTD4, HECW1, HERC1, HIPK3, HMGCS1, HNRNPU, HNRNPUL1, HOMER2, HSD17B12, HSP90B1, HSPA9, IDE, IGF2BP1, IGFBP4, IL6ST, IMMP2L, IMMT, INO80D, INPP4B, INVS,
IPO7, IPO9, IRS2, ITGB5, ITPR1, JMJD1C, KANSL3, KDELR1, KDM6A, KIAA1549, KIAA1671, KIF13A, KIF18B, KLHL20, KMT2C, KMT2D, KPNA1, KPNB1, KRT18, KRT7, KRT8, LAPTM4B, LARP1, LARS2, LBR,
LDLR, LGR4, LIMD1, LIMK2, LIN9, LONP1, LPGAT1, LPP, LRP12, LRRFIP1, MAML2, MANF, MAP3K8, MAP7, MGST3, MKI67, MLLT3, MMS22L, MORC4, MRPL37, MRPL41, MRPS18B, MRPS34, MRTFA, MUSK,
MYADM, MYBL2, MYCBP2, MYH9, MYNN, MYO5A, N4BP1, NAP1L1, NCAPG2, NCKAP1, NCOA6, NDUFA10, NEBL, NEK1, NEK9, NF1, NIBAN2, NIN, NMD3, NMT1, NOP56, NPEPPS, NQO1, NR2C1, NR4A1,
NRCAM, NRP1, NSMAF, NSMCE4A, NSRP1, NUBPL, NUDC, NUP107, NUP155, NUP98, NUSAP1, NXN, OAZ1, OCIAD1, OGDH, OS9, PA2G4, PAIP2, PALB2, PANK2, PBX1, PCNA, PDE1C, PDE4B, PDE6D,
PDIA6, PDLIM5, PFN1, PHF21A, PHF23, PILRB, PITPNC1, PJA2, PKM, PLCXD3, PLEC, PLOD1, PM20D1, PMS2, PNN, POFUT1, POLDIP2, POLE, POLE2, POLK, POLR2L, PON2, PON3, POTEF, PPP1R12A,
PPP2R1A, PPP2R5E, PPP3CA, PRC1, PRDX1, PRKD2, PRTFDC1, PSMA7, PSMD1, PSMD11, PSME4, PSMF1, PSPC1, PTPRJ, R3HCC1L, RAB10, RACK1, RAD23B, RAI14, RBCK1, RBL1, RBM19, RBM25, RBM47, RBMX,
RDH11, RDX, REEP5, REV3L, RHOBTB3, RHOT1, RNF121, RPL13A, RPL23, RPL35A, RPL39, RPLP0, RPLP1, RPRD2, RPS16, RPS19, RPS2, RPS3, RPS4X, RPS5, RPS7, RPS9, RPTOR, RRBP1, RRP1B,
RUBCN, S100A6, SATB2, SCAF11, SCAF8, SCD, SCN9A, SEC61A1, SENP5, SEPTIN10, SERF2, SERP1, SET, SETD2, SFTPA2, SGCE, SGO1, SH3KBP1, SH3PXD2B, SHC1, SIRT1, SLC12A2, SLC19A1, SLC1A5, SLC2A3,
SLC39A1, SLC39A6, SLC7A5, SMAD3, SMC4, SMCHD1, SMG5, SMG6, SMIM44, SMYD3, SNRPA, SNTB2, SNX6, SP3, SPAG9, SPC25, SPG11, SPTAN1, SQLE, STK24, STK38, STRN3, STX8, SUCLG2, SUMF2,
SYNRG, SYT1, TACC1, TAF1D, TASOR2, TBCE, TCF7L2, TENM3, TESC, TEX261, TFAP2A, TGFBR2, TGOLN2, THOC2, TIMM17B, TK1, TKT, TM4SF20, TM7SF3, TMEM178B, TMEM181, TMEM267, TMPO, TNPO2, TOPBP1,
TPD52, TSR1, TUBA1B, TUFM, TXN2, UBA3, UBA6, UBB, UBE2E3, UBE2I, UBE2Z, UBE4A, UBL4A, UBR4, UPK1B, USP13, USP32, UTRN, VCP, VEZF1, VEZT, VOPP1, VPS13B, VRK2, WAC,
WDPCP, WDR48, WDR72, WWOX, WWTR1, YBX1, YME1L1, YWHAE, YWHAQ, YWHAZ, ZBTB20, ZBTB35, ZC3H14, ZDHHC5, ZFAND4, ZFAND5, ZMYM4, ZNF281, ZNF518A, ZNF609, ZNF638, ZNF704, ZNHIT1, ZRANB3, ZZEF1

Down-regulated or lower (500):
ABCB7, ABCC2, ABCC3, ACACA, ACO2, ADAM9, AGPAT5, AGPS, AHNAK2, AKAP9, AKR1B1, AKT3, ALDH1A1, ALDH3A2, ALG8, AMBRA1, ANAPC16, ANKH, ANKIB1, ANKRD11, ANP32B, ANXA4, AP1G1, AP2B1, APBB2,
APP, APPL2, APTX, ARB2A, ARHGAP26, ARHGAP5, ARHGEF28, ARHGEF3, ARMH3, ARPC2, ASAP1, ASH1L, ASPM, ATE1, ATP1B1, ATP5MF, ATRN, ATXN10, ATXN3, AUTS2, AVEN, AVL9, BABAM2, BAG1, BCAS3,
BCL2L1, BICC1, BICRAL, BIRC6, BLMH, BRD10, BRD3, BTAF1, CA12, CACNA1D, CAMKMT, CAPNS1, CAPZA2, CARMIL1, CASP8AP2, CATSPER2, CCAR1, CCDC68, CCDC82, CCNF, CCSER2, CCT4, CD109, CD44, CD46,
CDK19, CDS2, CEACAM6, CEBPZOS, CEP170, CFH, CFLAR, CHCHD10, CHKA, CIP2A, CLDN2, CLIP1, CLIP2, CLIP4, COP1, COPE, CP, CPSF3, CRACD, CREBBP, CRIM1, CRLS1, CSE1L, CSPP1, CTNNA1,
CTTN, CYBA, CYP24A1, DDRGK1, DDX17, DDX5, DEAF1, DHX57, DIS3, DLG1, DLGAP3, DNAAF9, DNAJC2, DNM1, DNM2, DST, DSTN, EEIG1, EFNA5, EGFR, EHBP1, EIF2S1, EIF3A, EML4, EPAS1,
EPB41L1, EPS8, ERC2, ERGIC1, ESYT2, ETFA, EXT1, FAF2, FAM120B, FAM13A, FAM222B, FBXO17, FBXW11, FCHSD2, FGD4, FILIP1, FLNB, FN1, FNBP4, FOXN2, FUBP3, FUT8, FYCO1, G3BP2, GABRB3,
GARRE1, GATAD1, GCFC2, GDNF, GLDC, GLE1, GOLGA4, GOT2, GPCPD1, GPR39, GPRIN3, GRAMD1B, GRB14, GSR, HGSNAT, HIF1A, HIP1, HIPK2, HKDC1, HM13, HOOK2, HP1BP3, HSPD1, HUWE1, IARS1,
ICE1, ICE2, IFT43, IL1R1, INIP, INTS4, IQGAP1, ITGB1, ITGB4, JARID2, KANSL1, KATNBL1, KDM4C, KDM5B, KIAA0319, KIAA1958, KIF13B, KIFC3, KLF5, KLHDC2, KRT81, KYNU, LARGE1, LASP1, LCLAT1,
LDAH, LGALS12, LIMS1, LOC112694756, LONP2, LRIF1, LRMDA, LRRFIP2, LSM14A, LTN1, MAD1L1, MAML3, MAN1A2, MAP1B, MAP2K1, MAP2K5, MAP3K3, MAP4K4, MAP4K5, MAPK6, MAPKAPK5, MARF1, MAX, MBD5, MBTD1,
MCU, MED13, MED14, MFF, MGAT5, MLH3, MNAT1, MORF4L1, MPG, MPHOSPH10, MROH1, MRPS35, MRTFB, MSI2, MTCH2, MTDH, MTHFD1L, MTUS1, MUC5AC, MUC5B, MYO10, MYO1D, N4BP2L2, NAA25, NAA35,
NAMPT, NCOA1, NCOA2, NCOA3, NEMF, NEO1, NFAT5, NFE2L2, NFX1, NINL, NIPBL, NLK, NPLOC4, NRG1, NSFL1C, NT5C2, NUDCD1, NUDCD3, OLA1, OPHN1, OSBPL9, PABPC1, PACSIN2, PALLD, PANK3,
PAPSS2, PAQR5, PARD3, PARP1, PBRM1, PBX3, PCDH9, PCED1B, PCMTD1, PDE10A, PDE3A, PDE4D, PDE7A, PDIA4, PDS5A, PHACTR2, PHC3, PHF14, PHGDH, PICALM, PITPNA, PKN1, PLA2G4A, PLCB4, PLEKHA7,
PLPP1, PMEPA1, PNPT1, PPP1R9A, PPP2R3C, PPP4R2, PREPL, PRKCA, PRKCE, PRKCSH, PRNP, PRPF40B, PRPF8, PRR14L, PSMA3, PTBP3, PTEN, PTGS2, PTK2, PTP4A1, PTPN12, PTPN4, PTPRA, PTPRG, PTPRM,
PTPRS, PUDP, PUM1, PUM2, PUM3, QSER1, RAB1A, RAB2A, RAB3B, RAB3GAP1, RAB7A, RALGAPA1, RANBP2, RAP1GAP2, RAPGEF1, RBBP6, RBM33, RBM39, RBMS2, RBPMS, REST, RHOBTB1, RHPN2, RIOK3, RNF130,
RNF145, RNF149, RNF19A, RNF216, RNPS1, ROCK2, RORA, RPL11, RPL18, RPL28, RPL35, RRAS2, RSL24D1, RSPO3, RSU1, RTTN, RUVBL2, RYK, S100A4, SBF2, SBNO1, SCFD2, SEC11A, SEC23IP, SECISBP2L,
SEM1, SENP1, SERPINE1, SGMS1, SH3D19, SHANK2, SHLD2, SHTN1, SIK3, SIPA1L3, SKIL, SLC20A1, SLC20A2, SLC22A23, SLC23A1, SLC25A12, SLC25A13, SLC25A2, SLC25A37, SLC2A1, SLC30A5, SLC36A4, SLC38A1, SLCO3A1, SMAD6,
SMG1, SMOX, SMU1, SND1, SNX29, SOCS6, SPAG1, SPATA6L, SPNS1, SPPL3, SPRED1, SPRED2, SPTLC2, SQSTM1, SRGAP1, SRRM2, SSH2, ST6GAL2, STAMBPL1, STAT3, STT3B, TACC2, TAGLN2, TAOK1, TAOK3,
TASOR, TBC1D8, TBCD, TCP11L1, TDG, TET3, TFF1, TFPI, THRB, THSD4, THSD7A, TJP1, TMEM135, TNFSF15, TNPO1, TP53, TPCN1, TPM1, TRAF3, TRAPPC8, TRAPPC9, TRERF1, TRIM24, TRIM37, TSEN2,
TTC28, TTC6, TTLL10, TUBA1C, TUBD1, UBA52, UBC, UBN1, UBN2, UBR5, UBTF, UBXN4, UGDH, UNC93B1, UPF3B, USP25, USP33, USP34, USP4, VMP1, VPS13C, VPS13D, VPS50, VPS8, VSIG10,
WASF2, WDR12, WDR33, WDR35, WDR4, WDR70, WSB1, WWC1, XPO6, XPR1, XRN2, YEATS2, YY1, ZCCHC7, ZDHHC17, ZDHHC9, ZFHX3, ZFP64, ZFX, ZFYVE16, ZNF407, ZNF438, ZNF618, ZYG11B, ZZZ3

Gene set: A549 AURORA A INHIBITOR I 1ΜM 24H
